Organism: Homo sapiens
Source: Enrichr library LINCS L1000 Chem Pert
Set type: genes differentially expressed after treatment with a drug or compound
Resource: https://clue.io/

Up-regulated or higher (46):
KBTBD11 CLEC4A H2BC4 APMAP AKR7A2 DUSP22 ADH5 ABCC3 EI24 CEP104 TRIM13 ODR4 CBLL1 RAD50 MYC NR1H2 FOXI1 PSMB10 TMEM230 AKR1C3 DDB2 FAM163A MPC2 PROS1 CCDC177
NVL ABI2 TCERG1 HDGFL3 GZMH HLA-DRA GNL3L COL19A1 HERC5 APOE DGCR6L PNP IL6ST RECK CNTNAP2 DST ETV2 USP22 CCND2 BAG4 TAF1A

Down-regulated or lower (83):
CEACAM21, EED, USP7, HOXC4, GMIP, ATP6V1D, COX5B, CDC16, ADGRE3, IL1B, DBN1, GNAS, PFKL, ANXA3, SMC4, LAGE3, GRAMD4, HAL, MRM2, GFI1B, DOCK6, DUSP3, AMBRA1, SINHCAF, KHDC4,
SACK1E, ALOX12, CHRNA4, ERG, ASNS, H2AC4, MYL9, PTPRC, TRAM2, DDX28, AMD1, GPX7, FOLH1, CES3, KIF14, CDC14A, CASK, ANO10, GAS7, BCAR3, ARL1, PAFAH1B3, NENF, CDH18, BCL2,
DLX4, H2BC9, ACTB, ATP6V1A, ANKLE2, GPLD1, BCL6, FUT2, H2AC6, RAB31, GUCY1A2, ANKRD12, GK, FXYD3, ASTN1, ADCK2, DLEC1, ARHGAP26, ACTA1, FKBP15, CDC42EP3, ALOX12B, ATP8B4, ARAP3, GABRG2,
GPM6A, EIF4EBP1, RAB27A, DCAKD, UBE3C, CNOT4, DAXX, GIP

Set: CPC006 MCF7 24H-tipifarnib-p2-10.0
